Organism: Mus musculus (genes given as human orthologs)
Source: Harmonizome dataset GEO Signatures of Differentially Expressed Genes for Gene Perturbations
Set type: gene perturbation
Association: gene-gene associations by differential expression of gene A following perturbation of gene B
Measurement: gene expression by microarray

Increased expression (186):
AASDH ACAP1 ADAM23 AGT AKAP5 ALS2CL AP3D1 APOBEC2 ARHGEF6 ARRDC2 ASTE1 AXL BICDL1 C1orf159 CABP2 CBLB CCDC25 CCN4 CD34 CD36 CDC50A CDK17 CENPL CEP295 CHERP
CHGA CISD2 CLDN23 CLDN7 COA5 CPAP CRB1 CSRP1 CUEDC1 DAB2 DAPP1 DLEU7 DLK1 DMD DNAH8 DOK2 DXO DYNC1I1 ECSCR EFTUD2 EGR1 EIF2AK3 EMG1 EPB41 EPB41L4A
EPM2A ESRRG ETAA1 EXTL3 FAM234A FAM53B FASTKD3 FBXL2 FGFR4 FGGY FOXG1 FXYD6 GARNL3 GIN1 GLB1L3 GNG8 GOLPH3L GPX4 H3C1 HDC HEATR5A HOXD3 HTRA1 ICAM2 IFIH1
IFIT1B IMP3 IP6K2 ITGA6 ITPK1 ITPRID2 KIF1A KLHL30 KLRG1 LBH LGALS9B LPIN1 LSM4 MAML1 MAPKAPK2 MED13L METTL17 MPST MRPL3 MTHFR MUC2 MYL11 NAT1 NAT14 NEUROG2
NKAIN1 NLRX1 NUB1 NUDCD2 NUMA1 NUTF2 NYNRIN PARVA PCDHGC4 PECR PFKFB2 PGLYRP1 PIGA PIH1D1 PLCG2 PLEKHB1 PLXND1 POGLUT3 POLR3G PPP1R14A PPTC7 PQBP1 PSME4 PTPRCAP PURA
PUS7L RABL2A RASAL2 RNF213 RPS27L RPS6KA1 RPS6KA4 RSPO2 RWDD3 SAP130 SEM1 SFRP2 SH2B1 SHC4 SHCBP1 SLC30A6 SLC45A2 SLC7A11 SLITRK6 SNX11 SOD1 SPATA1 SPRY1 STARD4 STMN1
SUZ12 TAAR1 TAP1 TBC1D13 TBCD TEK TFAP2D TFAP2E TFG THAP3 THY1 TLN1 TM9SF2 TM9SF3 TMCO6 TMEM26 TMEM71 TNNC2 TOX2 TRIM65 TRIOBP TSACC TXNL1 TYW3 USP18
VDAC2 VPS18 VWF WARS2 WDR89 WIZ ZAR1 ZFAND6 ZNF248 ZNF260 ZNF324

Decreased expression (290):
WNT3A, LOC100129924, DEK, LMTK1, DCTD, SVBP, SIRAL1, RIBC2, LRP1, ADAM10, H3C15, MARVELD2, RHOD, ECE2, CACNA1S, HMX1, TERT, TM7SF2, RIMKLB, GPBP1L1, CRYBA2, CPEB1, CCN2, P2RX2, BCAS3,
PPP1R35, GAS2L2, HMBS, PIP5KL1, GM2A, MYL6, KIF3A, SLC22A7, TUSC2, SDF2L1, SCN7A, SLC16A11, ETV4, FBLN1, SIX1, OGFOD1, ETFA, ZNF416, CD300LB, PIPOX, COL9A1, TNFRSF1A, CRHBP, REEP2, ADAM15,
BBC3, NCAPH, GATD1, SLC6A13, PCDHB5, BPNT1, PGC, GGACT, RPS29, AHCY, PHF21B, CEP290, SYNE3, B4GALNT4, RHBDF2, LRFN4, ANKRD13B, CSK, RNF150, TDP2, NAGS, P3H3, CCL22, ALG8, PENK,
TCAF2, BHLHE23, COL6A1, CGREF1, ORC4, GRK3, THOC7, UBTF, SOSTDC1, TYW1, PXDN, PLXNA3, CEP170, TMEM41B, EFR3B, CSE1L, SORL1, LONP2, LENG8, CHST11, CS, MIF, IL15RA, MATN2, ZNF672,
CRYGB, SLC39A2, OPN1SW, HMMR, PLK3, PFDN2, HIPK1, LYSMD2, KLC3, ZBTB38, DECR2, MTSS2, CAP1, CSNK2A2, TEX14, VASP, LGALS4, ING1, KLHL42, PCDHB6, SASH1, RPE65, KLHL26, AQP8, LAMB2,
HSD17B1, AKAP3, DZIP1L, HSPA1L, CRYBB2, RTL5, EDF1, IGSF9, DHX16, KCTD12, RAB42, ADGRA2, NUP133, MRM1, STRA6, AP2M1, HOXD9, CRYAB, RASD1, ABCA2, PPP1R14B, CSF2RA, CAVIN2, MAF, NR2E1,
SELPLG, MIDN, LTBP3, CGN, PGAP3, TMBIM1, FCHO1, SLC4A5, DDT, KCNK2, COL11A1, PHYHIP, SYT4, VPS26C, ATP11B, SP3, HADHB, STK25, GYPC, APBA3, XPO1, KCTD20, CRYBA1, NUAK2, TNS3,
OXCT1, MYEF2, ADH5, COL8A2, LOC729800, DEPDC7, SPRY4, MAPRE1, RPL19, COL7A1, RHEB, BAMBI, CRYBB3, DHTKD1, ETV3, TEAD2, RCC1, TXNDC17, KDELR2, PLD1, DUSP5, TPRA1, ZNF362, KBTBD11, WSB1,
ZBTB12, ADM, FGFR1, SERPINH1, KCNC2, JUNB, OSBPL3, MS4A8, PTPRC, CRYBA4, TFR2, COL27A1, GPX3, FAM32A, HSPA13, CRYGS, BAZ1A, HIGD1B, FLVCR2, DDIT3, GJA1, TMEM252, NAB2, TRAP1, GLS2,
SHISAL2B, DZIP3, SOWAHB, SYDE2, AMPH, DGKQ, SLC9A6, EPB41L4B, YBX3, UMODL1, MRTFB, CCNL1, PLS1, KRT4, SMIM19, ZSWIM5, NSUN4, TRPC4, ADORA2B, COL11A2, DYNLT3, CYBA, RSKR, COL4A5, EPS8L1,
H2BC18, SEMA3G, DOK4, MOCS2, WNT9B, MAN1B1, SNED1, PRSS23, SYCE1, PTP4A3, PIP5K1A, TCIRG1, ZER1, PTPN3, LIME1, TMEM158, VWA5B2, EYA4, IL12A, ECHDC1, WNK4, CHRD, MEX3A, CLCN2, AP1G2,
TLE2, TRPM6, AGPAT1, CRYGD, UBE2G1, SLC16A12, PLPP3, SLC11A1, PFN1, THBS1, SPAG1, CNIH2, CSMD3, NEIL1, GPR83

Gene set: EGR-1_KO_GDS3607_526_mouse_Retina - 42 Days (POST-NATAL)
Study: GDS3607
Link: http://www.ncbi.nlm.nih.gov/geo/query/acc.cgi?acc=GDS3607
